Doxorubicin-0.65 mg/kg in Saline-Rat-Spleen-3d
Rattus norvegicus, Enrichr library DrugMatrix

Set type: genes differentially expressed in rat or human cells and tissues after a compound
Resource: https://ntp.niehs.nih.gov/drugmatrix/

Up-regulated or higher (306):
Smco4 Glod5 Kansl2 Peli1 Setd1a Numb Shmt2 Chd3 Ccl5 Cd8a Usp2 Gstp1 Ceacam9 Nup88 Arfgef1 S100a4 Trim3 Pum2 Maf Impact Spic Atp5mc3 Tmem176a Tnfsf12 LOC120101643
Slc4a1 Cdc42 Rtcb Itgb2 Nlgn2 Hfe Gldc Herpud1 Acta2 Ttyh3 Ldha Srrm2 Capn15 Sh2b1 Sstr2 Leng9 Glmp Alpk3 Sh2d3c Ppp2r1b Anapc5 Hck Etnk1 Mag Slc48a1
Cert1 Prpsap2 Tyrobp Oxa1l Phlda3 Ei24 Cxcl10 Stk38 Tmed10 Kcna2 Csrp1 Flna Tpm4 Dock8 Zfp868 Tns1 Anapc2 G0s2 Mob1a Npm1 Lcp1 Ghdc Ptprc Mgat3 Serpini2
Zcchc7 Trim28 Mbd3 Tln1 Cotl1 LOC641523 Cops4 Cinp Slc38a6 Pnrc2 Lage3 Irf1 Ddx24 Cyp4f6 Shank3 Pkd2 Hnrnpa1 Col4a1 LOC100125365 Slk Ppp1cc Arhgap27 Gja1 Baat Tln2
Ppm1f Bin1 Copb2 Tacr1 Vps51 LOC685548 Acp5 Atp5pb Coa4 Jun Mat2b Gask1b Klf4 Vcam1 Fermt3 Arap1 Sert1 Mllt6 Fos Ppp3r1 Tgfbr1 Sptbn1 Notch1 Ldhal1 Sdcbp
C9h2orf69 Mtus1 Chst10 Mapk14 Pecr Psmd11 C17h6orf62-ps1 Ripk1 Foxn3 Sars1 Septin1 Rheb Sft2d1 Asxl1 Banf1 Il2rg RT1-Da Dusp2 Akap4 Ostf1 Lamp1 Pip5k1c Zfp414 Nptxr Pcmtd2
Ets1 Pik3cd Plac8 Serpina3m Slpi Tob2 Pttg1ip Atp1b3 Cmpk1 Hrg Rpl12 Capn9 Mmp2 F5 Sparc Id3 Cp Scn4a Nedd4 Adora1 Rtl8a Anpep Adgre5 Cd63 S100a9
Papss1 Srm LOC100910973 Bzw1 Gsta2 Ltbp4 Rpl10a Myh9 Abhd8 Cd48 Rrp7a Asic3 Septin5 B3gnt7 Rasa3 Med6 Zfp36 Pola2 Hipk1 Sbk1 Copa Myo1g Vps29 Angel2 Rps19
Atp1a3 Gstt3 Enc1 Srsf11 Ythdf3 Trnt1 Lat Cd53 Gpha2 Ibsp P4hb Rab3ip Smad5 Ppp1r18 Arhgdib Gdi2 Faap24 Fbxw11 Gnb1 Il2rb Katnbl1 Rhoc Inpp5b Psma1 Wipf1
Ssrp1 Zfp36l2 Anxa1 Ctdsp1 Ctss Canx Acyp1 Marcksl1 Dstn Ptpn7 Fmnl1 Cd36 Ncoa1 Hmox1 Dapk1 Hspa8 Rab11b Lck Selenop Cops9 Ggh Vdac2 Fth1 Srgn Fkbp1a
S100a1 Hrk Entrep3 Vipr1 Cd5 Ccni Pilrb2l2 Coa5 Prpf3 Hmga2 Ccdc47 Rai14 Ppp4r3a Tpm2 Nap1l4 Dpp7 Rarres2 Bri3 Spats2l Map3k12 Ccng1 Rpl23 Spon2 Thada Inhbe
Pld2 Cyp1a1 Septin2 Thoc5 Adra1b Tmem50a Adora3 Grpr Fbxl5 Slc40a1 Hnrnpm Myadm Lyar Pabir1 Mrps5 Tp53 Gatad2b Dusp7 Tnf Chd4 Cox5a Tmt1a Serp1 Npy Hspa5
Slc7a12 Abtb2 Lsp1 Yipf5 Tmem141 Dmac1

Down-regulated or lower (294):
Pcbp1, Xpo1, Fen1, Rpia, Gda, Gata1, Eif5, C1qc, Krcc1, Mrfap1, Cxcl12, Nfib, Ran, Dnajc9, Arl5c, Kcnn4, Snrnp27, Rps3a, Mkrn1, Atp5mf, Dyrk2, Rps17, Rps8, Secisbp2l, Glul,
Spop, Mier1, Zc3h15-ps3, Acsl4, Carhsp1, Rps7-ps20, Ikzf5, Lig1, Bpgm, Rnaset2, Ptpn6, Slc30a9, Chchd3, Racgap1, Rrm1, Son, Blk, Rpl35a, Uqcrh, Mrpl41, Tmem14c, Hspe1, Hk1, Calm3, Ppp2cb,
Selenow, Syvn1, Jmjd1c, Mybl2, Clta, Casp2, Rpl6, Eef1b2, LOC120102456, Pdcd2, Lyl1, Nap1l1, Zcchc10, Psmb4, Rcor1, Fam89b, Psmb3, Ca2, Cdc50a, Trak2, Uhrf2, Mrps35, Cdk1, Rps11, Cenpt,
Phb2, Psmd12, Emb, Ap2m1, Nfe2, Sertad2, Ppm1a, Rpsa, Mpp1, Zdhhc20, Mki67, Aif1, C1h9orf40, Nedd4l, Stmn1, Dcun1d5, Fam120a, Ucp2, Eef1g, Tfrc, Rfc1, Gemin2, Mrpl43, Morc3, Arf4,
Memo1, RGD1561181, Gpcpd1, Bzw2, Amfr, Ptp4a3, Rpl32, Fyttd1, Ifngr1, Minpp1, Adsl, Rbm3, Cfl1, RGD1564906, C1qa, Hif1a, Tmem256, Rsbn1, Mta2, Prpf38b, Tcf4, LOC690109, Rpl13a, Eif3h, Cblb,
Rps20, Sod1, Tmcc2, Prc1, Txn1, Cic, Usp7, Wdr83os, Tpcn1, Psma5, Fcgrt, Zfp36l1, Tmod3, Pon2, Smap2, Ccna2, Guk1, Trim27, Rps6, Vdac3, Ddx39a, Ewsr1, Rpl21, Anp32e, Atp6v0b,
Ndufv2, Irf7, C1qb, Cdh1, Cox7b, Ip6k1, Haus4, Calm2, Ankmy2, Bcas2, Ndufa5, Selenof, Il16, Ndufb7, Dhx38, Ubl3, Fcmr, Atg16l1, Ece1, Gadd45a, Prr13, Hmgn1, Rnps1, Fam117a, Qki,
Pfdn2, Vamp2, Atp5f1a, Gars1, Snrpb, Rbm10, Cdkn2c, Gusb, Dalrd3, H2az2, Rbis, Selenoh, HIAT1, Akap17a, Atp5mc1, Stk10, Cdca4, Dnajc8, Galnt2, Hmbs, RT1-DMb, Arrb2, Xpo7, Tcp11l2, Dhrs11,
Urod, Cnot10, Lsm5, Tpt1, Atp5f1c, Rpl39, Psme4, Sub1, Pck2, Grn, Prdx2, Snrpel1, Rec114, Rpl29, Kel, Tgoln2, Ifrd2, Psme2, Fmnl3, Park7, Use1, Timm10, Cdc45, Bnip3l, Ybx3,
Alad, Uba2, Mgp, Tmod1, Rps15, Irak1, Cops2, Psmd2, Cr1l, Dut, Ube2j2, Zfand6, Mmp14, Laptm5, Ptcd3, Nsun2, Serbp1, Rsad2, Rbm25l1, Pacc1, Gmfg, Dnaja2, Pts, Vim, Abcb10,
Arl6ip5, Ddx6, Popdc2, Fam98c, LOC366772, Isca1, Lgals3bp, Itpa, Gabarap, Tacc3, Ybx1, Cdr2, Ypel4, Oas1k, Eef2, Cltc, Tubb4b, Cdv3l1, Hmgb2, Wdr1, Psmc2, Il18, Mrpl18, Alas2, Cnp,
Ndufa3, Nme2, Cd37, Hmgb1, Cib1, Rbbp7, Luc7l2, Rps10, Irf2bpl, Rps5, Rnase4, Copz1, Kmt5a, Brk1, Tsc22d4, Mif, Nxt1, Dnase1l3, Akap8
